Silenced gene: RAP2C
Species: Homo sapiens
Database: CM4AI KOLF21J CRISPRi Gene Perturbation Atlas, Harmonizome

Up-regulated genes (232):
ABCA8, ABHD15, ACER1, ACOT1, ADAM17, ADAM19, ADAM20, ADGRF5, ADRA1B, AKR1B15, ALG10B, AMER2, ANGPTL5, ANXA10, AQP6, ARL5C, ARMH2, ASCL3, ASTL, BARX2, BCL2, BEST3, BSX, BTNL2, C10orf53,
C11orf87, C14orf93, C16orf90, C4orf51, C7orf57, CABP4, CALML6, CASP4, CBARP, CC2D2A, CCDC166, CCDC198, CCDC42, CCNB3, CCR3, CD40, CD80, CELA3B, CFAP299, CFAP61, CIB3, CIMAP1D, CIMIP5, CIP2A, CLEC18C,
CLIC3, CMTM5, CSF3, CST7, CTRB2, CTSB, CYP2A6, CYP2D6, CYP2J2, CYSLTR1, DLK1, DNAH8, DRC5, DUOX2, DUSP29, EFHB, ELOC, EOMES, ETNPPL, FADD, FAM167A, FAM177B, FAM216A, FAM9B, FCGRT,
FEN1, FGD2, FNDC7, FRMPD1, FSHR, GAPDH, GARIN1A, GCM2, GDA, GJA3, GLUD2, GMFG, GNRHR, GPD1, GPR149, GPR65, GRAP, GTF2A1L, H2BK1, H3-5, H3-7, HAL, HCRTR1, HECTD2, HES3,
HLX, HNF1B, HPS5, HRH1, HS3ST6, IFNK, IKZF3, IL17B, IL26, INHBA, ISL2, ISLR2, ISM2, IZUMO3, KCNV1, KDM3B, KIAA1191, KIF2B, KIRREL2, KLF9, KNG1, KRABD3, LAMTOR5, LAPTM5, LRRC61,
LUC7L2, LY6K, MAGIX, MGAT4D, MICAL2, MIOX, MOB1A, MOV10L1, MPIG6B, MPV17L2, MRPL1, MTHFS, MTMR11, NAB2, NACA2, NCR2, NKX6-2, NR0B1, NRDE2, NRSN1, NWD1, NXPE2, OASL, OR10G3, OR1G1,
OR51B5, ORMDL2, OSBPL7, P2RX2, P2RX6, PALM, PANO1, PAPPA, PARP1, PCDHA7, PCDHB12, PCDHGA11, PCDHGA2, PCDHGC5, PDE1B, PDZD9, PGAM4, PHLDB1, PIP, PLCZ1, PMAIP1, PPDPFL, PRH2, PRSS33, PSKH2,
PTGER4, PTGS1, RAB37, RACK1, RAET1L, RASAL3, RFX6, RGS16, RNASE11, RPL13, RTL9, SAMD7, SCAND1, SCN10A, SEPSECS, SERPINB10, SF3A2, SH2B2, SKOR2, SLC30A7, SLC38A11, SLC38A3, SLC46A2, SLC5A1, SLCO2B1,
SMARCD3, SMIM40, SMPX, SOHLH1, SPACA7, SPDYE9, SRGN, STRAP, SYTL2, TBC1D25, TBC1D3I, TCAF2, TCF21, TEX101, TEX13B, TMCO2, TMEM150C, TMEM272, TNFSF10, TNFSF15, TRIM50, TSSK1B, TTC36, USP16, VSIR,
WBP2, WDFY4, WFDC1, WNT10B, WNT3A, ZBTB9, ZNF222
